Organism: Homo sapiens
Source: Harmonizome dataset LINCS L1000 CMAP Chemical Perturbation Consensus Signatures
Set type: small molecule perturbation
Association: gene-small molecule associations by differential expression of gene following small molecule perturbation
Measurement: gene expression by L1000 assay

Increased expression (264):
KRT12 ZNF132 PJA1 GABRR1 TRH KCNK3 MUC1 SRR EIF4E TMC7 LAMA3 AIPL1 EPCAM F8 SHB ALDH1A3 KRT19 PKD1L1-AS1 ANXA9 CMA1 GREM2 WNT11 TRAPPC13 OR2B2 VGLL1
SLPI KRT34 IL1A MTERF3 CPB1 TBXA2R HECW1 KCNB2 DDX52 UXS1 NGFR TRO DYM NABP1 TNNI3K NME8 RAN UTS2 THBS1 TMEM165 BDKRB1 PLSCR2 YWHAZ KRT37 KCNK2
MAPK13 SLC30A10 ATF1 MMP19 VEGFA EVA1B CAMSAP2 FUT1 RBPJL TMA16 ADAMTSL2 GPALPP1 SNAI2 FRAS1 CAPZA1 DOCK5 CYP26B1 CNGA1 CDH11 VWA1 GFOD1 DUOX1 C17orf75 PIWIL2 FZD1
RRP15 NCBP3 RS1 SLC6A11 PLEKHA2 ST3GAL1 CYP17A1 THNSL1 ARTN TAS2R16 PLAGL1 SCN5A TUBA3D CCNJL TMEM208 ABCA8 PRF1 HERC3 SCN9A PKLR FGF3 ZSCAN9 SOCS3 SOX15 PDHA2
PSPH WFDC1 TACSTD2 DKK1 ELAVL2 MAP4K5 CCL2 SPOCK3 STOML1 ADGRF1 LIPC ADRB2 C5AR2 TMEM14A BEND5 USP46 ZNF804A FILIP1L CILK1 GCNT4 ANKRD1 UPK3B MSH4 RNF17 ANKRD53
ABCA11P APOBEC3C KRT14 SCN11A TAF1B PHF14 SLC2A1 DMC1 DDX21 OVOL2 ZNF493 OR2H2 MSMB STON1 MRPS10 PTPN13 C7 SAR1A RNF32 HAS2 CD19 CFHR4 DPM3 HTR2C KNL1
ZBED2 HSPB6 PTPRU OLFML1 NCR1 CD7 RARRES1 SOCS5 UPK2 CYP4B1 SLC25A32 LARP6 RASAL2 KRTAP1-1 TAF13 PDE11A SCN7A KRT24 PTH2R CRISP2 EPO CASS4 KCNA1 MAGIX WDR3
NTRK1 GABRA3 FGF5 RAP1B CETN3 KCNK10 TNR SLC4A7 MROH7 PTGER1 ZNF362 KRT33B ADAMTS2 CACNA1C YIPF4 HSPB7 SH3TC2 B3GALT2 TFR2 KRT5 NGF ADAM17 RBM26 SLC1A5 CADPS
TRMT9B ADH1B KRT17 DENND2D B3GALNT1 RNF125 CSN2 NXPE3 ZNF236 AFAP1 TNFSF14 NKX3-1 PROC CRIP1 ZNF79 OPA3 CPN2 MFAP4 GNAT2 GATB PCOLCE RARS2 DHRS7B BPNT1 FCF1
DERL2 TRA2B TBX4 SNCG BCAP29 KAZALD1 AGBL3 ILF2 EXOSC7 CLUL1 STXBP2 CDH18 RARRES2 NTAQ1 AGTR1 STEAP1B ESRRB LINC01565 TGFB1I1 THPO SLC35F5 ASB8 PLAAT2 CCDC102B PHC3
P2RX6 HMGN4 GLT8D2 FGF20 BRDT MAGEB3 ARSJ S1PR5 GADD45A CHRD VEGFC ST8SIA3 OLFML3 PIEZO2

Decreased expression (227):
HSP90B2P, ITGB5, STK25, PMEL, CBR1, BDH1, APOBEC1, CD14, DCT, BMX, PAQR6, DNAH6, GIGYF2, KATNIP, AMBRA1, PLEKHM2, CAPN10, ANKZF1, CSF1R, FLT4, SLC7A7, STX1A, PPP1R7, ARHGEF5, FARP2,
TPCN1, PLCH1, CENPF, MCUB, CSNK1A1, DYNC2H1, SPTLC2, PNMA8A, FUZ, C2CD2L, SOX4, CPVL, PDK3, UCHL1, ERCC6L, FAM184A, MS4A6A, NUP62, SFRP1, ANKHD1, LUZP4, NDUFA10, APOE, SGSM3, COBL,
KMT2A, ZDHHC11, PASK, TPX2, CCR1, DGKD, FOXN2, HDLBP, PRG3, CUL3, PEX1, NUMA1, PUM1, NAXD, GLYR1, USP18, CHMP2A, UBL3, RIGI, CEP350, TELO2, HJURP, H2BC3, SCLY, IFIH1,
PSMD1, ABCC5, MCF2L, FGD6, STX16, CFAP45, TDRD7, ZMIZ2, BASP1, MKI67, NSUN5, FAF1, SEC31B, CPSF1, FBRS, WASF3, UIMC1, CEP162, LTA4H, RRAGD, ALX1, ARHGEF6, KIF1B, MAFB, KIDINS220,
AKAP9, TNFSF10, IK, ZNF862, DNAI1, RPGR, KHSRP, TYR, REPIN1, HMGXB3, CCDC81, SAMD9, SLC45A2, LRRC14, EVL, MAGED1, APBA2, PPFIBP2, LYST, ADCY2, ABLIM1, SEPTIN2, NTS, SH2D1A, PRDM13,
CREB3L2, PRCP, CCR2, SERHL2, TBC1D12, NDUFB8, HNRNPA0, PNMA2, TFAP2A, CLC, AIF1, ABCB6, SNPH, NLRP2, PHF21A, MBNL2, DDX50, SIK3, STX3, OR2S2, CSPP1, VCP, THEMIS2, POU2F1, TBC1D4,
C1orf115, SV2A, SYMPK, OSBPL9, PARP12, RNF19B, PPME1, RNASE2, RNF185, ZCCHC2, MTMR14, ZBED4, WRN, DNAH9, HTATIP2, PSMD3, USP9X, NSUN5P1, SIDT2, TUFM, WDR19, GNB1, RPS28, CENPM, SUPT5H,
MOSPD2, UBE2S, RENBP, NCAN, OMG, GPR137B, PDS5A, KCNN3, TIAL1, SLC37A4, XPC, GLB1L2, CCNP, ANKMY1, PAX8, PLCG1, IRX5, DCTN4, SLC6A15, ZSWIM8, ZBTB14, XAF1, ZNF75D, ITGB3, TMEM132A,
SLC9A8, ACVR2B, EPHA4, RPS6KA5, ABCD4, MYOD1, NDUFA3, EDEM2, SSB, JADE1, ETS2, BMP7, CTAGE9, CD70, ATF7IP, NAGA, TPD52, BTBD3, RPS27, DYNLRB1, ARL6IP5, PRDX1, ACP6, FUCA1, NCKAP1L,
SPSB3, SYF2

Gene list: BRD-K41241300
